Organism: Homo sapiens
Source: Enrichr library LINCS L1000 Chem Pert
Set type: genes differentially expressed after treatment with a drug or compound
Resource: https://clue.io/

Up-regulated or higher (34):
- ADCK2 (aarF domain containing kinase 2)
- ADD3 (adducin 3)
- BECN1 (beclin 1)
- CALU (calumenin)
- CCND2 (cyclin D2)
- EHMT1 (euchromatic histone lysine methyltransferase 1)
- EPHB2 (EPH receptor B2)
- FOXC2 (forkhead box C2)
- HNRNPA3 (heterogeneous nuclear ribonucleoprotein A3)
- HTR3A (5-hydroxytryptamine receptor 3A)
- IGF2BP2 (insulin like growth factor 2 mRNA binding protein 2)
- IL16 (interleukin 16)
- JUN (Jun proto-oncogene, AP-1 transcription factor subunit)
- LAMA2 (laminin subunit alpha 2)
- MBNL1 (muscleblind like splicing regulator 1)
- MVB12B (multivesicular body subunit 12B)
- NOX4 (NADPH oxidase 4)
- NPHS1 (NPHS1 adhesion molecule, nephrin)
- NR0B1 (nuclear receptor subfamily 0 group B member 1)
- NR0B2 (nuclear receptor subfamily 0 group B member 2)
- PHC1 (polyhomeotic homolog 1)
- PPIA (peptidylprolyl isomerase A)
- PRR16 (proline rich 16)
- RGS9 (regulator of G protein signaling 9)
- TAF1A (TATA-box binding protein associated factor, RNA polymerase I subunit A)
- TFAP2A (transcription factor AP-2 alpha)
- TM4SF1 (transmembrane 4 L six family member 1)
- TXNRD1 (thioredoxin reductase 1)
- ZNF783 (zinc finger protein 783)
- ZNF787 (zinc finger protein 787)
- ZNF79 (zinc finger protein 79)
- ZNHIT2 (zinc finger HIT-type containing 2)
- ZNHIT3 (zinc finger HIT-type containing 3)
- ZNHIT6 (zinc finger HIT-type containing 6)

Down-regulated or lower (38):
ARTN, ATP2C1, BMAL1, BTK, CA6, CALML4, CASP6, CDC14B, CENPS, CHRNG, CIB2, CLU, CSNK2A1, CXCR4, DAXX, DENR, DHRS12, DRD1, ERG, FH, H2BC21, HLF, HLTF, HSPA13, LINC00588,
LYN, MBOAT7, PAK4, PLEKHJ1, PLEKHM1, PLXNA1, RASA1, RETREG2, RFPL2, SERPINE1, SIKE1, SLC3A2, SSTR3

Gene set: CPD002 MCF7 6H-dicloxacillin sodium salt hydrate-10.0
